Organism: Homo sapiens
Source: Enrichr library LINCS L1000 Chem Pert
Set type: genes differentially expressed after treatment with a drug or compound
Resource: https://clue.io/

Up-regulated or higher (123):
ADAMTS7, ADD3, ADH5, ADRA2B, AK2, ALG12, ALOX5AP, ALPG, ALX3, APOE, AQP1, ARHGAP19, ARHGAP22, ARHGAP33, ARHGAP35, ARID5B, ASMT, ATP11A, ATP1A1, ATP2B1, ATP2C1, ATRX, ATXN10, BAZ2A, BCKDK,
BCL10, BCL6, BCLAF1, BET1, BHLHE40, C11orf71, CA12, CACNG5, CALU, CAPN10, CARMIL1, CCDC198, CCKBR, CCR9, CD6, CDC40, CDK10, CEP72, CEP76, CHCHD7, CLDN7, CLINT1, CLN5, CNMD, CNPPD1,
COL10A1, COL1A1, CPD, CPT1A, DCAF11, DENND5B, DLEC1, EMC7, EN1, ESYT1, ETAA1, FAM149B1, FBXW10B, GRM5, HCG4, HDAC6, HEMK1, HSD17B11, HUS1, IGHM, IKBKB, IKBKE, IRS4, ITGB3, JPT2,
KAT8, KCND3, KCNF1, KCNJ3, KNL1, KRT5, LAP3, LOC644450, MAPKBP1, MRM1, MYL4, NOS3, NOTCH1, NPBWR2, NPEPL1, NPRL3, NR2F6, ODR4, OR10J1, PAGR1, PATJ, PHKB, PMP22, PMPCA, PNLIPRP2,
PPFIBP2, PPP4C, PRPF18, PTGES, PTK2B, QPCT, RAD50, RARB, REEP4, SGF29, SLC5A6, ST3GAL6, STK10, SULT1E1, TAF1A, TBC1D1, TNFRSF11B, UBQLN2, WDR7, XBP1, XK, ZNF148, ZWILCH

Down-regulated or lower (64):
- ADAM2 (ADAM metallopeptidase domain 2)
- ADD3 (adducin 3)
- AMZ2 (archaelysin family metallopeptidase 2)
- ANAPC5 (anaphase promoting complex subunit 5)
- ATG9A (autophagy related 9A)
- ATXN10 (ataxin 10)
- B3GALT1 (beta-1,3-galactosyltransferase 1)
- BBIP1 (BBSome interacting protein 1)
- BBS7 (Bardet-Biedl syndrome 7)
- BCAT2 (branched chain amino acid transaminase 2)
- BECN1 (beclin 1)
- BLMH (bleomycin hydrolase)
- BMAL1 (basic helix-loop-helix ARNT like 1)
- BNC2 (basonuclin zinc finger protein 2)
- BOP1 (BOP1 ribosomal biogenesis factor)
- BTN3A1 (butyrophilin subfamily 3 member A1)
- CASKIN2 (CASK interacting protein 2)
- CBL (Cbl proto-oncogene)
- CCHCR1 (coiled-coil alpha-helical rod protein 1)
- CCL5 (C-C motif chemokine ligand 5)
- CCND3 (cyclin D3)
- CHD9 (chromodomain helicase DNA binding protein 9)
- CLEC7A (C-type lectin domain containing 7A)
- CMPK1 (cytidine/uridine monophosphate kinase 1)
- COPE (coat protein complex I subunit epsilon)
- CORO1A (coronin 1A)
- CPNE3 (copine 3)
- CPNE6 (copine 6)
- CREB3L1 (cAMP responsive element binding protein 3 like 1)
- CREBBP (CREB binding lysine acetyltransferase)
- CREBZF (CREB/ATF bZIP transcription factor)
- CRYGC (crystallin gamma C)
- CYP1A1 (cytochrome P450 family 1 subfamily A member 1)
- DAXX (death domain associated protein)
- DDR1 (discoidin domain receptor tyrosine kinase 1)
- DHRS2 (dehydrogenase/reductase 2)
- EIF5A (eukaryotic translation initiation factor 5A)
- ENOPH1 (enolase-phosphatase 1)
- FKBP4 (FKBP prolyl isomerase 4)
- FPGS (folylpolyglutamate synthase)
- HEG1 (heart development protein with EGF like domains 1)
- HIP1R (huntingtin interacting protein 1 related)
- HROB (homologous recombination factor with OB-fold)
- HSPH1 (heat shock protein family H (Hsp110) member 1)
- IGHM (immunoglobulin heavy constant mu)
- KDM4B (lysine demethylase 4B)
- KRTAP9-9 (keratin associated protein 9-9)
- MAPKAPK5-AS1 (MAPKAPK5 antisense RNA 1)
- MELK (maternal embryonic leucine zipper kinase)
- NMT1 (N-myristoyltransferase 1)
- NRAS (NRAS proto-oncogene, GTPase)
- NUP188 (nucleoporin 188)
- OXCT1 (3-oxoacid CoA-transferase 1)
- PIN1 (peptidylprolyl cis/trans isomerase, NIMA-interacting 1)
- PPWD1 (peptidylprolyl isomerase domain and WD repeat containing 1)
- PYGL (glycogen phosphorylase L)
- RPN1 (ribophorin I)
- SCP2 (sterol carrier protein 2)
- TIMP2 (TIMP metallopeptidase inhibitor 2)
- ZNF586 (zinc finger protein 586)
- ZSCAN12 (zinc finger and SCAN domain containing 12)
- ZSCAN16 (zinc finger and SCAN domain containing 16)
- ZYX (zyxin)
- ZZEF1 (zinc finger ZZ-type and EF-hand domain containing 1)

Gene list: CPC006 NCIH2073 6H-niclosamide-10.0
